Set: Dexamethasone-1 mg/kg in Corn Oil-Rat-Liver-5d
Species: Rattus norvegicus
Database: Enrichr library DrugMatrix
Set type: genes differentially expressed in rat or human cells and tissues after a compound
Resource: https://ntp.niehs.nih.gov/drugmatrix/

Up-regulated or higher (272):
Selenow, Lamp1, Sar1b, Psmb7, Atp5f1d, Slc25a20, Psma6, Suox, Cyp1a1, Alpk3, Asic3, Ddx24, Cyp2f4, Psmb3, Lcn2, Setd1a, Pcsk7, Ciapin1, Ctsl, Vmp1, Isyna1, Nudt4, Ahcy, Fabp2, Alas1,
Ttc13, Dmgdh, Perp, Agt, Mbd3, Mat1a, Tacr1, Hp, Gnmt, Gna15, Pgap6, Tat, Cpt2, Fetub, Peli1, Tnfrsf11b, Banf1, Slc7a12, Mtch2, Hpn, Hspb8, Ccr5, Pdk4, Cpt1a, Hikeshi,
Hrg, Nipsnap1, Degs1, Mgat3, Plin3, Fh, Psmc1, Nradd, Phlda3, Adra1b, Rpl23, Cisd1, Btg2, Timm23, Pold4, Ceacam9, Insig2, Lmcd1, Adtrp, Slpi, Cd14, Rnf139, Anp32e, Arg1, Ppm1f,
Shmt2, Minpp1, Ethe1, Tnf, Pgam1, Pkd2, Swi5, Anxa5, Ndufb8, Scp2, Pttg1ip, Mtus1, Pld2, Pabir1, Herpud1, Cd302, Inpp5b, Foxa3, Tm4sf4, Cyp2c6, Ppp4r3a, Sars1, Apoa1, Dgat1, Papss1,
Adi1, Psmd11, Timm13, Rab11a, Uox, Chrna1, Smim14, A2m, Ppp2ca, Bpnt1, Ftcd, Marchf9, Cdkn1a, Bzw1, Slc20a1, Mobp, Ephx2, Popdc2, Ube2g2, Gpha2, Cyb5b, Cidea, Dgat2, Rpl18, Serpina3n,
Manba, Gatad2b, Havcr1, Klf6, S100b, Rps10, Ghdc, Creb1, Niban2, Mrnip, Sstr2, Serpini2, Nptxr, Fgb, Mfsd2a, Kmt2b, Canx, Pemt, Rrp7a, Serpina11, Scn4a, Ndufv2, Sult1a1, Sert1, Pck1,
Cmpk1, Prap1, Sctr, Sult2a1, G6pc1, Tnfrsf12a, Cyp3a18, Smad5, Ywhag, Chst10, Katnbl1, Tsku, Pdia4, Cops9, Tpsb2, Emc6, Hspa8, Prodh1, Tfrc, Kcna2, Atp5mc3, Aanat, Pip5k1c, Tnfrsf9, Tln2,
LOC679725, Trnt1, Pnpla2, Leng9, Trappc6a, Cryab, Inmt, Mbl1, Pcsk6, Mal2, Ccng1, Decr1, Gadd45a, Bsg, Cyp1b1, Arf5, B3gnt7, Rpl39, Slc16a6, Srxn1, P2rx2, Mrps5, Cyp3a9, Psmd3, Ldha,
Hal, Gchfr, Sh2b1, Prkar2a, Tgm2, Asxl1, Tmem14c, Lage3, Slc40a1, Prpsap2, Usp2, Myd88, Vps51, Abtb2, Fbp1, Ptpn7, Slc2a2, Micos10, Slc37a4, Dusp2, Chpt1, Ndufb7, Ibsp, Park7, Hspe1,
UGT1A6, Atp5f1a, Sds, Hrk, Muc17, P4hb, Slk, Rai14, Gphn, Hspb3, Myo9a, Snx3, Gorasp1, Psmd6, Vps33b, Faap24, Atp5pb, Dapk1, Hsd17b6, Ero1a, Nedd8, Scarb1, Anapc2, Orm1, Plau,
Adam10, Urah, Cyp3a23-3a1, Bckdhb, G6pd, RT1-DMa, Hmox1, Cycs, Capn9, Stard10, Egln1, Enc1, Retreg1, Cdc45, Spon2, Capn15, Slc39a4, Rheb, Gldc, Cideb, Isg20l1, Odc1

Down-regulated or lower (328):
Aadac, Abca8a, Abcb11, Abcc6, Abi1, Acaa1b, Acaa2, Acadm, Acadvl, Acat1, Acly, Acp2, Acsl1, Acsl3, Acss2, Adh1c, Adss2, Auh, Aif1, Aifm1, Akr1a1, Akr1c14, Akr7a3, Alad, Alas2,
Alb, Alcam, Aldh3a2, Aldh6a1, Amfr, Anapc11, Ang, Ankrd13c, Anxa1, Aox1, Apcs, Apoa2, Apoa5, Apoc1, Apoe, Asgr1, Asgr2, Atp5f1c, Atp5po, Avpr1a, Baat, C1qa, C1qb, C1qc, C2,
C3, C4bpa, C4bpb, C9, Ca3, Calm2, Carhsp1, Ccl6, Cd74, Cdc50a, Cdh1, Cdo1, Cela1, Cept1, Ces1c, Cfap20, Cfi, Churc1, Cldn3, Clpx, Clta, Cmbl, Cnot8, Comt, Cp,
Cpb2, Cpn1, Crot, Csad, Cth, Ctsc, Ctsf, Cxcl12, Cyb5a, Cyp1a2, Cyp2a2, Cyp2c11, Cyp2c22, Cyp2e1, Cyp4f6, Cyp51, Cyp7a1, Dcxr, Ddc, Dhrs3, Dhtkd1, Diaph1, Dio1, Dnase1l3, Dpp4,
Dpys, Dus1l, Dync1i2, Ebp, Echdc1, Ehhadh, Ei24, Eif2s1, Enpp2, Ephx1, Erlin1, Esd, F10, Fabp1, Fabp7, Fads1, Fads2, Fasn, Fbxo9, Fcna, Fdft1, Fmo1, Fth1, Gamt, Gbe1,
Gc, Gckr, Gclc, Gclm, Gfm1, Gjb1, Glul, Glyatl2, Gne, Gnpnat1, Grhpr, Gsta2, Gstm1, Gstt3, Gucy1b2, Gusb, Hacl1, Hao2, Hnrnpm, Hsd17b2, HSD3B, Iah1, Idi1, Ip6k1, Irf2bpl,
Isca2, Itih4, Ivd, Kank1, Khk, Pnp, Kmo, Lamp2, Ldhal1, Lgals8, Lipc, Lman1, LOC100910973, LOC120101643, LOC685548, Lrp1, Ltap1, Macrod1, Map2k5, Mdh2, Mgat4b, Mgmt, Mif, Mogs, Mpc1,
Mpnd, Mrfap1, Mrpl15, Mrpl16, Msmo1, Mtarc1, Mtarc2, Mvd, Mvk, Napa, Ndufa5, Nfe2l2, Nfib, Nipsnap3a, Nlgn2, Nme2, Nnt, Nr1h4, Nr1i2, Nrep, Nsdhl, Nt5e, Oaf, Oas1k, Otc,
Pah, Papss2, Pbld1, Pdcd2, Pdia3, Pdia5, Pebp1, Pecr, Pfdn5, Pgrmc1, Pgrmc2, Phb2, Pigr, Pitpnb, Plaat3, Plac8, Plbd2, Plg, Plpp3, Pmpca, Pmvk, Pon1, Ppa1, Prdx1, Prdx4,
Prg2, Prkd3, Prodh2, Prph, Psma5, Psmb10, Psmb4, Psmb9, Psme1, Psme2, Ptgr1, Pts, Puf60, Pxmp2, Rab29, Rarres2, Rbis, Rbp1, Rdh11, RGD1564906, RGD1565157, RGD1565889, Rida, Rnase4, Rnaset2,
Rnls, Rpl10, Rpl12, Rpl32, Rpl6, Rps11, Rps15, Rps17, Rps6, Rps8, Rpsa, RT1-Da, S100a9, Sc5d, Sccpdh, Sdc2, Sdf4, Sec11a, Selenop, Serf2, Serpina10, Serpina3c, Serpina3m, Serpind1, Shfl,
Slc10a1, Slc19a2, Slc22a1, Slc22a18, Slc27a2, Slc38a3, Slc7a9, Slco2b1, Smpd1, Snx5, Sod1, Sparc, Spcs3, Spp2, Srd5a1, St3gal6, Stac3, Stbd1, Stmn1, Stmp1, Stt3b, SULT1C1, Sult1e1, Sypl1, Tagln2,
Tars1, Tcp1, Tmed7, Tmem150a, Tmpo, Tsc22d1, Tsen34, Tst, Tubb4b, Txn1, Txnip, Tyrobp, Ube2l6, Ugp2, Upb1, Uqcrh, Urod, Vdac3, Vkorc1, Vtn, Washc3, Wbp1l, Wfdc2, Xpo7, Ybx3,
Yipf1, Zfand6, Zfp36l1
